# Cepharanthine_LS 180

Organism: Homo sapiens
Source: Harmonizome dataset Tahoe Therapeutics Tahoe 100M Perturbation Atlas
Set type: drug perturbation
Association: gene-drug perturbation associations by differential expression of gene following drug perturbation
Measurement: gene expression by RNA-seq

Cepharanthine perturbation in LS 180 cell line (Tahoe Therapeutics)

Increased expression (100):
SLC12A2, CEMIP, ONECUT3, SPTBN1, SCD, FAT1, LMO7, MUC13, INSIG1, VEGFA, SLC7A11, KRT8, FDPS, TNS4, HMGCS1, KLF5, ACTG1, ABHD2, LPIN1, AHNAK, HSPA8, MYO1E, CALR, LDLR, MYH9,
ACSS2, FTH1, RPL7A, TPT1, ADIPOR2, EEF2, FDFT1, KRT18, HMGCR, EPS8, ANXA2, H1-0, GAPDH, MPRIP, SREBF2, TACC2, QSOX1, PCSK9, NR4A1, PPP1R15A, CYP51A1, AREG, HIVEP2, CD55, TMSB4X,
LIPG, CRIM1, APP, PDZD8, MICAL2, RNF43, CEMIP2, NR4A2, MSMO1, SHB, SRRM2, DUSP4, RIGI, IDI1, RNF213, ATP1B1, BHLHE40, MED13, PLEC, MYO5B, SPTAN1, SDC4, HSD17B12, TPM4, MT2A,
KLF3, LOC102724023, TNFRSF21, B2M, SCNN1A, SOX9, CTBP2, TJP2, ATP2B1, GAREM1, TNRC18, TGFBR3, SQSTM1, NEDD4L, ST3GAL1, TC2N, ERGIC1, PRSS3, FLNA, TRIM2, EXT1, TGFBR2, ADGRV1, JUN, CLCN3

Decreased expression (100):
NPSR1, GRIN2B, GOLGA4, NALF1, GREB1L, HSPA5, AGAP1, MUC6, TTC3, SBF2, PABPC1, ZCCHC7, COG5, PHLDA1, BCAT1, MDM2, ZNF292, BIRC6, ESYT2, NDRG1, IARS1, DLG1, BTBD9, SLC35F3, MON2,
PTEN, MED13L, SEC31A, ZFAND3, RBPJ, FUT8, HSP90B1, AP3B1, PARD3, HSP90AB1, EHBP1, PPARG, FBXW7, BCKDHB, UBA6, MUC5AC, CDK13, RNF217, RPS6KA5, ASCC3, NFIA, HMGA1, GBE1, DLGAP1, PUM2,
CNOT2, P4HA1, MBNL2, RAB1A, RAB3GAP1, ZSWIM6, MBD5, HSPD1, NKTR, DIAPH2, PDIA3, CALB1, LRPPRC, SRP54, IMMP2L, AKAP9, RPS6, PTK2, FAM13A, ALCAM, JMJD1C, USP34, SLCO1B3, NBAS, LCORL,
SLC35A3, FNDC3B, ZFC3H1, MAML3, TAS2R14, TFG, APBB2, EXOC1, BRWD1, PHKB, ANTXR2, TMF1, BAZ2B, SEC24D, ZNF644, FAF1, PCCA, RALGPS2, SETD5, RAB6A, SENP6, MMAB, WDR43, NCOR1, LRBA
